Organism: Mus musculus
Source: Enrichr library RNAseq Automatic GEO Signatures Mouse
Set type: genes differentially expressed between conditions of a GEO RNA-seq study

Up-regulated or higher (250):
Vars1, Anxa10, Kat2a, Pofut1, Plagl1, Gpt2, Farsa, Tmem176b, Slc9a4, Sult1c2, GM20390, Rab27b, Rasef, Ttr, Id2, Actn1, Kcnj15, Irgm1, Fabp5, BC021614, Cldn8, Egr1, Sack1a, Camsap2, Fermt3,
Tmem63a, Ipo5, Tnfrsf1b, Paqr8, Sprr1a, Rbp1, Iars1, Cyp2d37-ps, Scarb1, Plxnb1, Sidt1, Xtbd1, Adora1, Iars2, Ywhag, Carhsp1, Rps2-ps10, Tor3a, Adgre5, Amot, Agpat3, Gm5518, Baiap2, Myo5c, Rnf141,
Pwp1, Clic6, Serpinb5, Aqp4, Glul, Gcnt3, Myrf, E2f2, Plgrkt, Krt23, Abcc3, F5, Rbfox2, Fndc3b, Tgfbr2, Zfp503, Adgrv1, Jcad, Twf1, Rbbp7, Ccl9, Nsmaf, Galnt4, Adcyap1r1, Snx5,
Shisa5, Nt5dc3, Spats2l, Mpzl3, S100a14, Zfp672, Mcm2, Ctse, Atp6v0c-ps2, Slc6a9, Tspan1, Atad3a, Got2, Gnb3, Casp4, Tmem147, Ifit1bl1, Gjb1, Fzd4, Spink4, Gadd45b, Ppfibp1, Arhgef40, Oas1a, Tc2n,
Zfp708, Ankrd13b, Gm18326, Parva, S100a6, Ankrd54, Gpam, Stk39, Tbc1d2b, Cldn2, Tmed9, Chml, Cblif, Gsta5, Mucl3, Ubqln2, Tmem176a, Trim24, Slc16a6, Pck2, Tnk2, F10, Ankrd22, Krt18, Jaml,
Znrf1, Mlph, Dmbt1, Ccl28, Capn5, Dthd1, R3hdm4, Mmp7, Ipo4, Ly6e, Eml1, Rnps1-ps, Sgsm3, Nbeal2, Tirap, RP23-41B18.5, N4bp2l1, Fut4, Fermt1, Gsta4, Paox, Plch2, Angptl4, Fam162a, Tubb5,
Phb1, Mllt3, Atf5, Gm44958, Rnase4, Slc2a1, Paqr7, Jade2, Pllp, Rps18, Gpatch4, Fxyd3, Slc45a3, Map3k5, Gsta1, Nap1l1, Wdr46, Lypd8, Vkorc1l1, Ergic1, Gbp3, Rflnb, Erln, Clip1, Orai2,
Ly6g6e, Ces2g, Cpd, Lrrc8e, Sh3bp4, Shtn1, Nedd4, Lrrk1, GM20425, Gcgr, Nat10, Pnliprp2, Smpd3, Foxp4, Zfp395, Pter, Lgals2, Arf2, Setbp1, Gusb, Kcnn4, Stard10, Tubb2a, Serpinf2, Gphn,
Ca2, Ptp4a3, Ifi44, Myadm, Wars1, Pgap2, Slfn2, Mdn1, Golm1, Pgap4, Pgam1-ps2, Ubr2, Alg8, Smyd2, Aim2, Slc1a5, Ugt1a6a, Tuba8, Clmn, Tst, Atp11a, Rpl12, Pla2g12a, Sult1a1, Slc25a12,
Reps1, Cybrd1, Notch2, Dhx32, Aass, Abca3, Kcnq1, Ndrg1, Cyp2c70, Igfbp4, Maml2, Dipk1a, Tmpo, Lyve1, Zfp568, Parm1, Deptor, Igdcc4, Atp2a3, Lrfn4, Gm6750, Snx33, Phldb2, Kif21a, Fkbp5

Down-regulated or lower (250):
Aamdc, Cda, Slc5a4a, Btnl1, Mtm1, Fbxl3, Tle3, Oat, Gfod1, Spryd7, Vwa1, H2-Q2, Tes, Tmem181a, Eci3, Chchd7, Chp2, Mgat4c, Slc12a6, Rp2, Trim36, Rhebl1, Gpx2, Itpripl2, Snph,
Sap30l, Nab2, Nr1d2, Tcaf2, Fbln1, Ppargc1a, Aspa, Glce, Slc5a6, Tmt1b, Mgam2-ps, Gal3st2, Galm, Bmp2k, Cst6, Abcc6, Erlin1, Zyg11a, Celf5, Kifc3, Gstk1, Pink1, Fam78a, Gsdmc3, Ccdc32,
Epha1, Cyp2u1, Wsb1, Slc26a6, Tm7sf3, D130043K22Rik, Dgka, Pros1, Chdh, Sypl2, Mfsd6l, Acss1, U90926, Slc30a4, Ppp2r5d, Reg3a, Naprt, Plekhf1, Gcnt4, Tnfsf13b, Homer2, Lnx1, 2010106E10Rik, Btg2, Mcoln3,
Lrp12, Cnep1r1, 2010003K11Rik, Slc28a1, Prkce, Oxct1, Isoc2a, Sec14l2, Tmem86a, Lysmd3, Gm11437, Slc10a5, Baat, Serp2, Mroh7, Trpm4, Gpx2-ps1, Cpne2, Upk1b, Apol10b, Tmem139, Gsdmc2, Scin, Adgrd1, Mapkbp1,
Bend7, Fam169b, Mycbpap, Dhfr, Apol11b, Nat8, Nat8f4, Adora2b, Cyp4v3, Trim38, Sat1, Pmepa1, Tbc1d24, Podn, Plb1, H2-T5, Fam98c, Bet1, Rwdd2b, Adh4, Kcnj13, Il15, Gm7353, Coro7, Rfng,
Ankrd9, Tvp23a, Naaa, Otop2, Msra, Exph5, Tmem170, Hykk, Neurl1b, Gm10232, Cdip1, Pdzk1, Fabp6, Clec2e, Mcur1, H2-T13, Hes2, B3gnt6, Atrn, Fahd1, Gm6483, Comt, Phlpp2, H2-Q1, St3gal4,
Pim1, Treh, Dnaaf9, Mideas, Abcg2, Ca4, Slc13a1, Sptssa, Nr2c1, Nedd9, Tspan3, Slc5a4b, Fam151a, Cth, Gls, Edn2, Snrpn, Efr3b, Lipe, Ppip5k1, Mro, Dnase1, Mgst2, B3glct, Glod5,
Syt12, Ptprh, Zfp937, Rdh16, Tcp10a, Rec8, Ifngr2, Adtrp, Gsdmc, Acy1, Zfyve9, Enpp7, Slc35e2, Cndp1, Csf2, Gsdmc4, Hexa, Apol10a, Rgs3, Slc22a4, H2-T3, Lhpp, Cyp4f16, Ccdc186, Gdpd1,
Cdc14a, Nuak2, Isoc1, Fam114a1, Appl1, 9430038I01Rik, Abhd3, Skil, Vdr, Myrfl, Abcg8, Lats2, Nostrin, Lama3, H2-T7, Ano6, Pla2g4c, Arhgef2, Igsf3, Sccpdh, Unc93a2, Hadh, Slc60a2-ps1, Arhgef19, Tnfrsf11a,
RP24-364D22.5, Pcnx1, Crbn, Uprt, Phactr2, Prss30, Tmem236, Ppfia3, Nhsl1, Aldh4a1, Abcg5, Slc5a8, Osbpl6, Cnnm2, Mtch2, Camta2, Atp6v0e2, Faah, Dgcr6, Il17rc, Sowaha, Slc25a51, Plekha3, Synj2bp, Ryk

Set: Factor-Dependent Anti-Repressive Exclude Extended GSE98724 1
Study: GSE98724
